BRD-K80807286
Homo sapiens, Harmonizome dataset LINCS L1000 CMAP Chemical Perturbation Consensus Signatures

Set type: small molecule perturbation
Association: gene-small molecule associations by differential expression of gene following small molecule perturbation
Measurement: gene expression by L1000 assay

Increased expression (203):
SLC4A3, ANK3, EPRS1, SEC31A, ZDHHC8BP, AFF1, GRN, DPYSL2, FARP2, PACSIN2, IQGAP1, MTMR3, CUL3, ARSA, HLA-C, NOL3, ZFAND5, DMWD, MKRN1, ZRSR2, XRCC6, UBE2G1, JAK1, HNRNPA2B1, RAB5B,
SLC12A2, CDK2, ACO2, MRTFA, HLA-G, KDM4A, NARS1, ZNF365, NCDN, ADAR, GPR25, TAPBP, HOXD1, CRYBG1, MAP7D1, GDF15, SLC28A2, TRIM46, ULK1, EFCC1, HECTD3, TMEM131, MAP2K3, PAIP2B, YBX1,
PCYT1B, POU2F3, ZZEF1, RCVRN, SLC9A1, NTRK1, RNF10, PLOD3, VCL, PRSS50, TUFT1, MAP2K7, MCHR1, GFOD2, ATF4, ZNF471, PI4KA, ARF1, WARS1, HMOX1, TUG1, PROSER1, SF3B3, LIN28A, POU5F1P3,
HNRNPH1, ASCC2, NR5A1, IL2RG, ASIC3, GCM2, CDON, PCDHA6, MISP, GRID2, GCM1, BTNL2, RANBP2, ZNF41, CSRNP2, SPECC1L, UPF2, TACR3, HK3, B3GALT1, CEP85, THSD4, TULP2, SEMA3E, SH3BP5,
KRT81, MICAL3, TDRKH, NRDE2, FOXJ3, LRAT, KLHL18, MTMR10, HK1, MPZ, OTUD4, DNAH9, KIAA0040, PSIP1, HLA-F, KCNG1, SLC25A44, RLBP1, SLC26A6, PAPSS2, HAUS6, EPHB6, OR10H2, DVL2, ELMO2,
BRD1, L1CAM, FAM168B, GLI3, REPS2, SCN8A, WDTC1, AKAP17A, KCNJ4, TESK1, HCRTR1, KIAA0930, GRPR, SLC47A1, IGFBP6, CBX4, SLC6A9, OR11A1, NPPA, CDC14A, PRODH, LHCGR, PRR36, HCN4, ZNF549,
PRDM14, COPG1, WFS1, SCPEP1, FCN2, CYP11A1, RFPL1, KCTD13, HSD17B1, CABP5, CDKL5, SOX13, RBCK1, ATP5F1B, PMEL, SOX3, SLC3A2, ADD2, APOBR, MARCHF8, UNC93A, BAIAP2, NAPA, CA5BP1, TAP1,
KLF10, SYNGR1, CDIPT, TRIP12, MKNK2, PLXNB3, CAMK1G, PLEKHM1, OR2J3, CLC, ARHGAP33, YY1AP1, DRD4, EPHA5, FBXO24, UBA1, EFNA1, LRTM1, ZNF324, CYB5R2, PRKACA, SEC14L4, HNRNPAB, SCARB1, CRELD2,
XCR1, ATXN2L, FDPS

Decreased expression (282):
ERO1A, SNCAIP, GTPBP8, TINF2, TRMO, LSM6, LYRM1, LYRM4, PCID2, OSGEPL1, UEVLD, LOX, LRRC61, RXYLT1, SUMO4, WSB1, ITPA, RSRC1, LYRM2, CYP2A13, GINS2, TMEM260, CDKN3, HAUS4, RBM7,
CRYZL1, TMEM106B, RNF170, PCDHGA10, USE1, HEMK1, ZNF226, MRPS33, COQ3, LRRC40, PROS1, GEMIN2, MRPS28, PYROXD1, DNAJC24, MTCH2, RMDN1, CRBN, TSPAN31, TIMM8B, ZNHIT3, NDUFB5, SNUPN, RIN2, MRPL39,
PRKAG1, PTS, MNAT1, RNF141, GATD3, RPA3, DPY19L4, RMI1, FGA, EVI2A, KRR1, MYCBP, NUBP1, GMPR2, NFU1, CRADD, RCN2, IFT46, IL7, ENTPD1, IFT52, PMPCB, DCTN6, WARS2, DSPP,
LEPROT, VTI1B, ZNF277, SF3B5, NUP37, ING3, FZD1, SAMSN1, TANK, AKIP1, CXCR6, SLIRP, SNRPD2, GLMN, ANAPC10, PDSS2, HOXA10, ASCL1, HNMT, NDUFS4, TRAPPC2L, TMEM126B, MRPL17, NUP54, DUS4L,
NMD3, MAIP1, PPIC, SLFN12, CUL5, ERGIC3, RDX, GPN1, ZFYVE21, MRPS7, PFDN4, MED28, CLEC7A, KYAT3, ATG5, SMIM8, C1orf54, USP14, LYRM9, YAF2, AZI2, TRIM13, DARS1, ARL2BP, THAP1,
RFC4, PRMT3, SNRPD1, PCLAF, DPH5, SLCO2B1, CPPED1, PAX2, TFEC, NUDT6, POFUT1, KCNJ8, KLF5, RPL26L1, C1D, VBP1, CNIH1, MAD2L1, BTG3, GEMIN6, STAMBP, MGAT2, MARCHF7, TCIM, ERH,
AASDHPPT, FKBP3, CYP7B1, DCK, B4GALT7, UNKL, CCR5, LAIR2, ITGB3BP, FBN1, C3AR1, SNAPC3, GPX2, GTF2H5, ZWILCH, LARP7, KATNBL1, WTAP, PDHB, MKS1, DLAT, PGCKA1, CD58, ZNF155, LPAR6,
B9D1, TEAD1, METTL5, ZNF33B, CIAO1, PIGP, ACYP2, LMBRD1, TM2D1, UQCRC2, IER3IP1, EMC8, COPS6, COA3, MPI, SUCLG2, GTF2A2, LYPLA1, CCL19, ST20, ERCC8, NEURL1, ICAM3, ETS2, GSTO1,
PRRX1, BDH2, TMEM47, MITF, PTRH2, NUBPL, UFL1, C1RL, TMPRSS11D, GNG10, CARHSP1, ELP3, RNF138, SUMO3, EEF1E1, IGFBP7, TIA1, MRPL48, BBOF1, ZMYND11, POLR2G, IQCK, LILRB4, NDUFAB1, NR1D2,
RBM3, FGGY, NDUFB1, CSTF3, VRK1, SPA17, SORD, TFAM, GINS1, CYREN, RBM12B, IFNAR2, GJA4, HNF4A, HIKESHI, COMMD8, FAM216A, COPS4, NDUFC1, TARBP2, GATC, ABCB7, OPA3, SLC25A12, HPSE2,
MRPL13, TUBGCP3, POLH, DMAC2L, RBMX, ELP4, PSMA3, SKIC8, NIF3L1, KRAS, DECR1, STOML2, HPRT1, EIPR1, CCDC59, WDR70, C3, TIMM9, TMEM267, CSF1, HPF1, COA4, CASP4, ASF1A, CRYGD,
MRPL42, POT1, PRDX4, CHMP1B, SNX2, ANKRD49, ZNF124
